Organism: Homo sapiens
Source: DSigDB
Evidence: expression signature from Connectivity Map microarrays

Down in MCF7 cells (1):
- NLGN1 (neuroligin 1)

Up in MCF7 cells (3):
ALDH1A3 CYP1A1 CYP1B1

Compound: 5213008
